KCNJ14
Homo sapiens, CM4AI KOLF21J CRISPRi Gene Perturbation Atlas, Harmonizome

Up-regulated genes (221):
PAPOLB, POPDC2, SV2C, SNTG1, PROC, SULT4A1, DCST1, SKOR2, MEIKIN, PCDHGB4, KIF4B, CCDC154, GMPR2, WASF1, PARP9, MMP12, FAM120B, SELE, CYP3A4, HTR4, IL1R1, CTTNBP2NL, PHACTR3, ENDOU, ZSWIM6,
LOC124905976, HHIPL1, ZMYM1, C11orf97, CASP4, OR10A6, FNDC1, WEE2, SEMG1, TIE1, NICOL1, VSIG8, PRR22, SMPX, UBTD2, TRMT1L, ADAM33, CHRM1, CYP26A1, TBX10, RUSC1, NELL1, RNASE9, RXFP2, IL9R,
EMILIN1, HIBADH, PRSS55, TSGA10, LY6L, ABCB4, NCCRP1, FAM221B, TBXT, H2AL3, XKR3, TCL1A, ZNF512, ITGB3, FOXG1, GOLGA7B, FBXL13, FGFBP1, ASIC3, PPY, C6orf58, ALOX15, KMT2E, RIMBP2, CFAP97D2,
ACOX2, TTLL8, DAO, MGP, SLC2A5, SST, NANOS3, SNX29, BEAN1, LGALS7B, SCPEP1, SPMAP1, GPR149, SPDEF, DLK1, OR5P3, MCM8, ESM1, PLEKHS1, KCNAB3, TAF13, SETD9, SLC2A11, GMFG, CHRNB1,
ADAM7, CCDC38, GPRASP1, LOC122526780, CABCOCO1, RFTN1, SPDYE6, TTC36, CENPC, USPL1, GIMAP4, WDR6, ZACN, RPS26, FANCC, SEZ6L2, MUC5B, ALG10B, CXCR4, TBX3, CHI3L1, GPAT3, MYMK, LYPD5, RNF227,
SMPD1, SSC5D, ROPN1B, THOP1, RHBG, MZB1, NFKBIA, ZAN, C13orf46, KLF2, AADAC, TSPAN18, CTSH, BTNL9, GCOM1, HTRA4, LYVE1, SORCS3, HIC1, PLPP2, FAM240C, MC2R, AZGP1, HAND1, PHYHIPL,
CCDC116, MEAF6, ADTRP, ATP1A4, SLC26A3, GRIN3B, MYOT, CEP15, CLRN1, RCOR1, UCP3, BLNK, BUD23, ACTL8, INTS13, STEAP4, LTB, MAB21L2, SLC22A13, PARP10, HPX, HTR1B, GPR12, MR1, AADACL3,
RNASET2, LYL1, CLASP2, CFAP65, LRRC38, CST7, TMEM156, SHE, POU2AF1, CD53, DUSP29, CYS1, C19orf73, FOXQ1, AZU1, LRRN4CL, ZNF503, FIBIN, TBC1D28, SPAG8, HES5, CDX2, MUC22, ZNF709, FBXL16,
TSPAN1, TMEM215, RCC1L, GPD1, NUP214, FGL2, AGER, ERAS, SERTM1, CHCT1, CCN6, FAM9C, ZNF575, GBX2, NPFF, GNG5B, NPIPA5, FFAR4, C4orf17, ARHGEF15, HCRTR1
